# AC-31-PL89_10uM

Organism: Homo sapiens
Source: Harmonizome dataset NIBR DRUG-seq U2OS MoA Box Gene Expression Profiles
Set type: drug perturbation
Association: gene-drug perturbation associations by differential expression of gene following drug perturbation
Measurement: gene expression by RNA-seq

Dose=10uM, Mycophenolic Acid, IMPDH inhibitor;Inosine 5'-Monophosphate Dehydrogenase (IMPDH) Inhibitors;antiviral;Immunosuppressant targeting IMPDH1, IMPDH2 (Novartis, 446541)

Increased expression (328):
C19orf33, S100A6, GPX1, S100A2, RPLP1, KRT17, RPS19, BAX, MDK, HCFC1R1, RPL28, RPS27L, ROMO1, SERF2, PHPT1, BLVRB, OST4, CDPF1, TP53I3, CCDC85B, ISG15, BOLA2B, TNNT1, NINJ1, TMSB10,
KRT81, GSTP1, BCL7C, TIMP1, RPL15, PHLDA3, SDC4, RPS5, COX6B1, LAGE3, DPM3, LARP6, RHOC, S100A9, NDUFA7, KISS1, MIEN1, IFI27L2, PNKD, FDXR, CIAO2B, NNMT, PHLDA2, FAU, MIMS2,
SNRPD2, COX14, C12orf57, MYL12A, MT1E, NECTIN4, RNASEH2C, TIMM8B, AGTRAP, RPS18, YIF1B, LRRC8A, CST3, LGALS1, RPS11, CSRP1, ATP6V0B, PSMB3, SF3B5, CYFIP2, NENF, MYL9, MZT2B, ELOB, HSPB1,
MAGED2, GPX4, MYL2, AURKAIP1, C11orf68, C5orf46, TMEM256, PARD6G, RRAS, FIS1, RPS15, SYTL3, FKBP2, SPANXB1, GDF15, MZT2A, TAF10, RABAC1, NDUFB11, RPS28, CCL26, COX5B, SELENOW, LY6E, KRTAP2-3,
ADIPOR2, SSR4, PCSK1N, LCE1E, RPL38, SCAND1, APLP1, COX8A, RPL37, TAGLN, SUGCT, NDUFA3, PPDPF, C8orf82, RPS2, BLOC1S1, C19orf81, SH3BGRL3, SULF2, CCDC142, SERP1, ATP5MC1, TMEM160, NME3, STARD10,
CRYBG2, TRAF4, ATP5ME, ORAI3, TNFRSF12A, RPP21, NAXE, UQCC2, HRNR, UBA52, ATOX1, MFGE8, TRIP6, TAGLN2, MYEOV, NME4, FKBP1A, URGCP-MRPS24, FLYWCH2, CD70, PRDX1, NPPB, PADI4, POLR2L, BEX2,
YBX1, METTL27, MRPL52, DCXR, IMPDH2, POLR2I, BCL2L1, APRT, GPNMB, MMP23B, RPSA, COX4I1, NDUFA13, RELL2, PCLO, RAD51C, DKK2, BBC3, SCARA3, UBC, SELENOM, MYH7, PPP1R14B, TSTD1, RBM38,
AVPI1, CRABP2, MYH6, CCN2, STXBP6, CIB1, RFNG, HDAC5, CD63, VSTM1, FXYD2, MGST3, NDUFB7, DYNLRB1, RTL8A, PLXNB2, MVP, ALOX5, NDUFB2, SCRN2, COX6A1, TMED1, OBSL1, NDUFS8, TMEM141,
APOBEC3C, GGTLC2, ATP6V1F, LAMTOR4, CCL4, S100A4, GABARAP, UBB, OLFML3, FMC1-LUC7L2, NDUFB4, DAD1, MAFF, ATP5MC2, SAC3D1, NDUFB8, INPP5D, WBP1, E2F1, NDUFA11, ISCU, UPF3A, RPP25L, PDLIM1, PRNP,
SLC52A1, HHATL, IL18, SPHK1, EMP3, CARS2, SERTAD1, RPL37A, KIF17, CRYAB, ZNRD2, CLU, ALPL, UBL5, NAA38, CUTA, TCEAL7, ZNF784, MICALL1, CNFN, GALK1, NUPR1, DENND10, FSTL3, GPX3,
AEN, GALE, VAMP5, PMEPA1, NUDT22, DEFB103B, NDUFS6, YDJC, GRHL3, HES6, MT1X, SMDT1, MYL6, EFEMP2, GAMT, RASGRP4, PDE6G, SWI5, EI24, LGALS7B, C1orf122, CMTM6, SPANXA2, NDUFB9, KANK3,
NUCB2, IFITM3, PXMP2, MICOS13, ECH1, TMEM258, RNF145, APOBEC3B, POLD4, CLTB, IL11, GRINA, GOLT1A, ORMDL2, PTP4A3, RIC8A, CHURC1-FNTB, NOSIP, INSL4, PXDN, GSTO1, SCO2, ANO2, HTRA3, TMEM52,
CD82, POLR2F, CARHSP1, ITPA, GNG5, FAM120C, PLK3, CYGB, SNRNP25, OCIAD2, GRN, LRP10, SYCE1L, NUDT8, HAP1, SLC7A8, DENND5A, GLIPR1, WDR13, TMEM106C, PPT2, AK1, ZNF428, GADD45GIP1, TRNP1,
LSM4, CD3D, GLS2

Decreased expression (279):
HSPA1A, DNAJA1, HSP90AB1, EDF1, TUBA1B, BOP1, SCD, RPL22L1, HSPA8, DHRS2, RRM2, RBM14-RBM4, TUBA1C, TFDP1, TUBB, RBM3, ARFRP1, HNRNPD, RAN, PRPF8, HDGF, NPM1, HNRNPA2B1, DNAJC5, SAFB,
CANT1, CCT2, PRPF19, HDGFL2, CCT7, TCF25, EIF5, EIF3C, EWSR1, HNRNPAB, CCT6A, KPNB1, HNRNPC, MCM3, ELAVL1, RPL3, BRD9, PGK1, SHC1, TUBB4B, MAGEA1, CDCA5, FASN, XPO1, GNB1L,
SMCHD1, DNAJC9, PSMD7, SNRPA, PCBP1, FAAP100, VCP, CLPTM1L, CHD4, CCT5, DDIT4, DNMT1, HSPA5, PLXNA1, MKI67, EEF1A2, NAP1L1, HNRNPF, TSPAN3, SREBF1, ANP32B, CTNNA1, ATP5PB, HSPD1, GAS6,
EIF6, EEF2, XRCC6, RPS15A, DDX5, KIF18B, DTYMK, EBNA1BP2, BUD31, SLC7A11, ATF4, CCT3, RPN1, TBCD, MCM7, HNRNPH1, ILF3, DNAJB1, MRPS34, MAGEA3, CCNB1, SF3B3, SLC12A7, SUPT16H, TOP2A,
KIF2C, TEDC1, SKA2, ACO1, DBNL, CNN3, EGLN2, PPA1, ATP5F1A, NUBP2, PPP4C, PPM1G, HNRNPA1, CAPN15, MAGED1, MAGEA12, WDR46, ARF6, BUB1B, TIMM17B, CENPF, EIF5AL1, USP5, FEN1, LUC7L,
PTMA, ECI1, SFPQ, RPS7, CYCS, EEF1A1, EIF3B, TXNRD1, CSE1L, SCMH1, CHAC1, MESD, RPS4X, PDIA6, MCM5, RPL5, RPL27, RUVBL1, NOP56, BMS1, SIN3A, EIF4G2, CHLSN, KCNJ3, JMJD6,
CDCA8, SRSF3, RRP36, SET, CDK11A, MTHFD2, ELAC2, KPNA2, NDUFAF8, HJURP, UBE2E3, FBXO9, PIGQ, HSP90B1, MAPKAPK2, CSDE1, SERBP1, SLC1A5, SRSF9, AFG3L2, TMEM109, SMIM10L1, FKBP4, PTCD1, GNB1,
EIF4A3, RBM5, SYNCRIP, ILF2, SHMT2, DGCR8, MRFAP1, HNRNPU, RPS23, ATP6V1H, DVL1, MRTO4, PHGDH, EZR, RPUSD1, IMP4, TRA2A, GTSE1, PYGL, NUP214, PHB2, NOLC1, PPID, CBX3, RTF2,
PFKL, RPL7, THOP1, PTCD3, MCM6, HOXA7, FZD2, CTCF, CIRBP, NF2, UBE2I, DNAJC8, AP1M1, ATAD3B, RPS20, HNRNPK, CCNA2, EFHD2, AP3D1, SERPINH1, SMG1, HADH, DEGS1, PPP1R15B, PARP1,
MORF4L1, STIP1, TUBB6, LRRC47, NDUFV3, NT5C2, ANXA1, TAF9, SLBP, ZNF263, RACGAP1, TOMM40, ZNF592, IPO4, SLC25A3, MRPL12, TMEM225B, CCNL2, DENR, ACTR2, MRPL20, UBE2C, VPS26A, HSP90AA1, EIF2S2,
BCAT1, KRT18, SEPTIN2, WBP11, DPH7, PDCD5, LSM14B, FASTKD5, CAPN2, SRSF2, CAPZA1, PGAM4, RECQL4, MAGEA4, TTF2, CCDC12, BRD2, POTEF, IWS1, POLR2J, RPS14, DHX9, METTL17, DLGAP5, YTHDF1,
PSMD14, PYCR3, SPATA33, RBM10

Link: https://pubchem.ncbi.nlm.nih.gov/compound/446541
